Organism: Mus musculus
Source: Enrichr library RummaGEO DrugPerturbations 2025
Set type: genes differentially expressed after treatment with a drug or compound
Resource: https://rummageo.com/

Up-regulated or higher (1780):
6430548M08Rik, Aak1, Abcc8, Abcg4, Abhd17a, Abhd8, Abi2, Ablim2, Ablim3, Abr, Abtb3, Acap3, Ache, Ackr1, Ackr2, Aco2, Acot7, Actl6b, Actr1b, Actr3b, Acvr1b, Acvr1c, Adam11, Adam22, Adamts3,
Adap1, Adar, Adarb1, Adarb2, Adcy1, Adcy2, Adcy5, Adcyap1, Add2, Adgra1, Adgrb1, Adgrb2, Adgrb3, Adgrl1, Adgrl2, Adgrl3, Adora1, Adra1b, Adra1d, Adra2c, Adrb1, Aff3, Agap2, Agap3, Agbl4,
Aggf1, Agtpbp1, Ahcyl2, Ahi1, Ajap1, Ajm1, Ak5, Akap11, Akap5, Akap6, Akt3, Aldoa, Alox12b, Amer3, Amigo1, Amph, Anapc2, Ank1, Ank2, Ank3, Ankrd13b, Ankrd13d, Ankrd33b, Ankrd34a, Ankrd34b,
Ankrd45, Ankrd63, Anks1b, Ano3, Ap1ar, Ap1s1, Ap2a1, Ap2a2, Ap2b1, Ap2m1, Ap3b2, Ap3m2, Apba1, Apba2, Apbb1, Apc, Hap1, Arf3, Arfgef3, Arhgap20, Arhgap26, Arhgap32, Arhgap33, Arhgap35, Arhgap44,
Arhgdig, Arhgef17, Arhgef25, Arhgef3, Arhgef4, Arhgef7, Arhgef9, Ark2c, Armcx1, Armcx2, Armcx4, Arpp19, Arpp21, Arrb1, Asic1, Asic2, Asns, Asphd2, Astn1, Atcay, Atl1, Atmin, Atp13a2, Atp1a1, Atp1a3,
Atp1b1, Atp2a2, Atp2b1, Atp2b2, Atp2b3, Atp2b4, Atp5f1a, Atp5f1b, Atp5if1, Atp5mc1, Atp5mk, Atp6v0a1, Atp6v0c, Atp6v0e2, Atp6v1a, Atp6v1b2, Atp6v1c1, Atp6v1d, Atp6v1e1, Atp6v1g2, Atp8b2, Atp9a, Atrnl1, Atxn1, Atxn7l3,
Auts2, Azin2, B3galnt1, B3gat1, B3gat3, B4galnt1, B4galnt4, B4galt2, B4galt6, Bag1, Bag4, Baiap2, Basp1, Bbln, Bcat1, Bcl11a, Bcl11b, Bcl2l2, Bcl7a, Bcr, Bdnf, Bean1, Begain, Bend6, Bex2,
Bex3, Bhlhe22, Bicdl1, Blacat1, Bltp3b, Bmerb1, Bmp3, Bnip5, Bok, Bri3bp, Brinp1, Brinp2, Brsk1, Brsk2, Bsn, Btbd10, Btbd3, Btbd8, Btrc, C1ql3, C1qtnf4, C2cd2l, C2cd4c, Ca10, Ca11,
Ca7, Cabp7, Cacna1a, Hpca, Cacna1b, Cacna1c, Cacna1e, Cacna1g, Cacna1h, Cacna1i, Cacna2d1, Cacna2d3, Cacnb1, Cacnb2, Cacnb3, Cacnb4, Cacng2, Cacng3, Cacng7, Cacng8, Cadm3, Cadps, Cadps2, Calb1, Calm1, Calm2,
Calm3, Caln1, Caly, Camk1d, Camk1g, Camk2a, Camk2b, Camk2g, Camk2n1, Camk2n2, Camk4, Camkk1, Camkk2, Camkv, Camsap3, Camta1, Camta2, Cap2, Capn1, Carmil2, Castor2, Cbarp, Cbln2, Cbx6, Ccdc106,
Ccdc148, Ccdc149, Ccdc177, Ccdc85b, Ccdc85c, Ccdc92, Ccdc92b, Cckbr, Ccl27a, Ccn3, Ccsap, Cd200, Cdh12, Cdh13, Cdh18, Cdh22, Cdh7, Cdh8, Cdh9, Cdk14, Cdk16, Cdk17, Cdk5r1, Cdk5r2, Cdkl1,
Cdkl2, Cdkl5, Cds1, Cds2, Celf1, Celf2, Celf3, Celf4, Celf5, Celf6, Celsr2, Celsr3, Cemip, Cend1, Cenpb, Cep170b, Cep19, Cers6, Cfap20dc, Cfap90, Cgref1, Chchd6, Chd3, Chd5, Chga,
Chgb, Chl1, Chn1, Chpf, Chpf2, Chrd, Chrm1, Chrm2, Chrm3, Chrm4, Chrna4, Chrnb2, Chst1, Chsy3, CKMT1B, Clec2l, Clip3, Clmp, Clstn1, Clstn2, Clstn3, Clvs1, Clvs2, Cmas, Cmip,
Cmtm4, Cnih2, Cnih3, Cnksr2, Cnnm1, Cnrip1, Cntn1, Cntnap1, Cntnap2, Cntnap3, Cntnap4, CNTNAP5, Cobl, Coch, Col12a1, Col19a1, Col24a1, Col25a1, Col5a1, Col6a1, Col6a2, Copg1, Coro6, Cort, Cox4i1,
Cox5b, Cox6a1, Cox6b1, Cox6c, Cox7a2, Cox8a, Coxfa4, Cpe, Cpeb3, Cplx1, Cplx2, Cplx3, Cpne4, Cpne5, Cpne6, Cpne7, Cpne9, Cpt1c, Cracd, Cracdl, Creg2, Crhbp, Crhr1, Crmp1, Crocc,
Crtac1, Crtc1, Crym, Csmd1, Csmd2, Csnk1g2, Csrnp3, Ctnna2, Ctnnd2, Ctxn1, Cux2, Cwh43, Cx3cl1, Cxadr, Cxxc4, Cyb561, Cyfip2, Cygb, Cyld, Cyp19a1, Cyp46a1, Cyp4x1, Cyria, D130043K22Rik, D630045J12Rik,
Dab2ip, Dact2, Dact3, Dagla, Dapk1, Dbn1, Dcaf7, Dclk1, Dclk3, Dctn1, Dcun1d4, Dcx, Ddn, Ddx24, Ddx25, Dennd6b, Dgat2, Dgkb, Dgke, Dgkg, Dgkh, Dgkz, Cit, Dipk1b, Diras1,
Diras2, Disp2, Dkk3, Dkkl1, Dlg3, Dlg4, Dlgap1, Dlgap2, Dlgap3, Dlgap4, Dlk2, Dmtn, Dmxl2, Dnajb5, Dnajc27, Dnajc5, Dnajc6, Dnal1, Dnm1, Dnm1l, Doc2a, Doc2b, Dock3, Dok6, Dpcd,
Dpf1, Dpp10, Dpp6, Drp2, Dpysl4, Dpysl5, Drosha, Dscam, Dtnb, Dusp14, Dusp8, Dync1i1, Dynll2, Dzank1, Dzip1, Dzip3, Eef1a2, Efna3, Egr3, Egr4, Ehmt2, Elapor1, Elavl2, Elavl4, Elfn1,
Elfn2, Elmod1, Elovl4, Eml5, Emx1, Enc1, Eno2, Ensa, Entpd3, Entrep2, Entrep3, Epb41l1, Epb41l4b, Epha10, Epha4, Epha5, Epha6, Epha7, Ephb6, Ephx4, Epn1, Epop, Erc2, Ergic1, Erich3,
Esrrg, Exph5, Extl1, Faah, Fabp3, Faim2, Fam110b, Fam124a, Fam131a, Fam131b, Fam135b, Fam163b, Fam169a, Fam171a2, Fam174b, Fam219a, Fam234b, Fam241b, Fam43b, Fam78b, Fam81a, Faxc, Fbll1, Fbxl16, Fbxl2,
Fbxo31, Fbxo34, Fbxo41, Fbxw7, Fcho1, Fem1b, Fgf12, Fgf13, Fgf14, Fhip1b, Fhl2, Fhod3, Fibcd1, Fkbp1a, Fkbp1b, Fkbp8, Flot1, Flot2, Flrt2, Flrt3, Flywch1, Fnbp1l, Fndc10, Foxp2, Fras1,
Frmpd3, Frmpd4, Frrs1l, Fstl4, Fstl5, Fxyd6, Fxyd7, Rufy3, Fzd3, G3bp2, Gabarapl1, Gabbr1, Gabbr2, Gabra1, Gabra2, Gabra3, Gabra4, Gabra5, Gabrb2, Gabrb3, Gabrd, Gabrg2, Gabrg3, Gad1, Gad2,
Gal3st3, Galnt13, Galnt14, Galnt9, Gap43, Gapdh, Garnl3, Gas2l1, Gas7, Gdap1, Gdap1l1, Gfod1, Gfra2, Gfra4, Ggt7, Galt, Git1, Gjd2, Glce, Glra2, Glra3, Gls2, Gls, Glt1d1, Glt8d2, Gnal,
Gnas, Gnb1, Gnb5, Gng13, Gng2, Gng3, Gng4, Gnl1, Gnl3l, Golga7b, Got1, Got2, Gpm6a, Gpr12, Gpr135, Gpr158, Gpr162, Gpr176, Gpr22, Gpr26, Gpr27, Gpr52, Gpr61, Gpr83, Gpr85,
Gpr88, Gprasp1, Gprasp2, Gprin1, Gprin3, Gramd2a, Greb1l, Grem2, Gria1, Gria2, Gria3, Gria4, Grid1, Grik3, Grik4, Grik5, Grin1, Grin2a, Grin2b, Grin2d, Grin3a, Grip1, Grm1, Grm2, Grm4,
Grm5, Grm7, Grm8, Gsg1l, Gsk3a, Gucy1b1, Guk1, H1f10, Habp4, Hapln4, Hcn1, Hcn4, Hdgfl3, Hectd4, Hecw1, Herc3, Hipk4, Hivep2, Hk1, Hkdc1, Hmgcll1, Homer1, Homer2, Hook1, Hpcal4,
Hras, Hrh3, Hrk, Hs3st2, Hs3st4, Hs3st5, Hs6st2, Hsf4, Hspa12a, Htr1a, Htr1b, Htr2a, Htr2c, Htr5a, Hycc2, Ica1, Ica1l, Icam5, Idh3a, Ids, Igfbp6, Igfn1, Igip, Igsf21, Igsf8,
Igsf9b, Il17d, Il1rapl1, Ildr2, Ilrun, Impact, Ina, Inha, Inka2, Inpp4a, Inpp5j, Insyn1, Ipcef1, Iqsec1, Iqsec2, Iqsec3, Irgq, Isca1, Islr2, Itm2c, Itpka, Itpr1, Itsn1, Jakmip1, Josd1,
Jph3, Jph4, Kalrn, Kcna4, Kcnab1, Kcnab2, Kcnab3, Kcnb1, Kcnb2, Kcnc1, Kcnc2, Kcnc3, Kcnc4, Kcnd2, Kcnd3, Kcnf1, Kcng1, Kcng3, Kcnh1, Kcnh2, Kcnh3, Kcnh4, Kcnh7, Elk1, Kcnip1,
Kcnip2, Kcnip4, Kcnj11, Kcnj3, Kcnj4, Kcnj6, Kcnj9, Kcnk3, Kcnk4, Kcnk9, Kcnma1, Kcnmb4, Kcnq2, Kcnq3, Kcnq5, Kcns1, Kcns2, Kcns3, Kcnt1, Kcnt2, Kcnv1, Kctd1, Kctd16, Kctd17, Khdrbs3,
KIAA1217, KIAA1549L, Kif17, Kif1a, Kif26b, Kif3c, Kif5a, Kif5b, Kif5c, Kifap3, Kifc2, Klc1, Klc2, Klf5, Klhdc3, Klhl22, Klhl23, Klhl26, Klhl29, Klhl3, Klhl34, Krt222, Krt77, Krt9, Ksr2,
L1cam, L3mbtl1, Lamp5, Lancl1, Lancl2, Large1, Lcmt1, Ldb2, Lgi1, Lgi2, Lhfpl4, Lhx6, Lin7b, Lingo1, Lingo2, Lingo3, Lmo3, Lmo4, Lmo7, Lmtk2, Lmtk3, Lnx1, LOC728392, LOC728743, Lonrf2,
Loricrin, Lpgat1, Lratd1, Lrfn1, Lrfn2, Lrfn5, Lrp11, Lrp3, Lrrc24, Lrrc3b, Lrrc4, Lrrc4c, Lrrc55, Lrrc7, Lrrc73, Lrrn2, Lrrn3, Lrrtm1, Lrrtm2, Lrrtm3, Lrrtm4, Ltk, Ly6h, Lynx1, Lypd1,
Lyrm9, Lzts1, Lzts3, Macrod2, Madd, Maged1, Magee1, Magee2, Bap1, Mal2, Mamld1, Maneal, Map1a, Map1b, Map1lc3a, Map2, Map2k1, Map2k4, Map3k10, Map3k12, Map3k9, Map6, Map7d2, Map9, Mapk1,
Mapk10, Mapk11, Mapk8, Mapk8ip2, Mapk8ip3, Mapk9, Mapre3, Marchf11, Marchf4, Marchf9, Mark1, Mas1, Mast1, Mast2, Matk, Matn2, Matr3, Lpcat4, Mboat7, Mcf2l, Mchr1, Mctp1, Mdh1, Me3, Meaf6,
Med24, Medag, Mef2c, Megf8, Megf9, Mei1, Meis2, Mest, Mfn2, Mgat3, Mgat5b, Mgst3, Mical2, Micu3, Minar2, Mkx, Mlf2, Mlip, Mllt11, Mllt6, Mmd, Mmp16, Mmp17, Mmp24, Mn1,
Morn4, Pfn2, Mpp2, Mpp3, Mpped1, Mprip, Mrtfb, Msl1, Mta3, Mtch1, Mtcl1, Mtfp1, Mtmr7, Mtpn, Mturn, Mtus2, Muc19, Mycbp2, Myh10, Myh3, Myh7, Myl4, Myo16, Myo5a, Myo5b,
Mypop, Myrip, Myt1l, Nalcn, Nalf1, Nalf2, Nanos1, Nap1l1, Nap1l2, Nap1l3, Nap1l5, Napb, Napg, Nat14, Nat8l, Nbea, Ncald, Ncdn, Nceh1, Nckap1, Ncoa7, Ncs1, Ndfip1, Ndn, Ndrg3,
Ndrg4, Ndufa1, Ndufa5, Ndufb9, Necab1, Necab2, Necab3, Necap1, Nedd4l, Nefh, Nefl, Nefm, Negr1, Nell1, Nell2, Neto1, Neto2, Neurl1a, Neurl1b, Neurod2, Neurod6, Nexmif, Nfe2l1, Ngef, Nicn1,
Nicol1, Nipsnap1, Nkiras1, Nlgn2, Nlk, Nmnat2, Nmt2, Arc, Nol4, Nol6, Nos1, Nos1ap, Nova2, Npas1, Npas2, Npas4, Npdc1, Nphp4, Nptn, Nptx1, Nptx2, Nptxr, Npy, Npy1r, Npy5r,
Nr2f1, Nrcam, Nrg3, Nrgn, Nrip3, Nrn1, Nrsn1, Nrsn2, Nrxn2, Nrxn3, Nsf, Nsg1, Nsg2, Nsmf, Ntm, Ntng2, Ntrk3, Nudcd3, Nudt14, Nudt3, Numbl, Nwd2, Nxph1, Nxph3, Nyap1,
Nyap2, Ociad2, Ogfod1, Olfm1, Olfm2, Olfm3, Opcml, Oprd1, Oprl1, Osbpl10, Osbpl3, Osbpl5, Osbpl6, Otof, Otop2, Otub1, Otud7a, Oxr1, P4htm, Pacsin1, Pak3, Pak6, Palm, Panx2, Paqr9,
Parp6, Pbx1, Pcbp3, Pcdh1, Pcdh7, Pcdh8, Pcdha1, Pcdha10, Pcdha12, Pcdha2, Pcdha5, Pcdha9, Pcdhac2, Pcdhgc4, Pcdhgc5, Pcgf2, Pclo, Pcmt1, Pcnx2, Pcp4, Pcsk1, Pcsk1n, Pcsk2, Pde10a, Pde1a,
Pde1b, Pde2a, Pde4a, Pde4d, Pdlim7, Pdp1, Pdpk1, Pdxk, Pdxp, Pdyn, Pdzd4, Pdzrn3, Pebp1, Peli3, Penk, Pfdn2, Pfkp, Pgam1, Pgbd5, Pgm2l1, Pgr, Pgrmc1, Phactr1, Phf24, Phospho1,
Phyhip, Pi4ka, Pianp, Pigq, Pink1, Pip4k2b, Pip5k1c, Pitpna, Pitpnm1, Pitpnm2, Pitpnm3, Pja1, Pja2, Pkia, Pkm, Pknox2, Pkp4, Plaat1, Plcb1, Plch2, Plcxd1, Plcxd2, Plcxd3, Pld3, Plec,
Plekha6, Plekhb2, Plekhg5, Plk5, Plppr2, Plppr3, Plppr4, Plppr5, Plxna1, Plxna2, Plxna4, Plxnc1, Pnck, Pnkd, Pnma2, Pnma3, Pnma8a, Pnma8b, Pnma8c, Pnoc, Podxl2, Rbp4, Polr2m, Pou6f1, Ppfia2,
Ppfia3, Ppip5k1, Ppm1a, Ppm1e, Ppm1l, Ppme1, Ppp1r12b, Ppp1r16a, Ppp1r1a, Ppp1r1b, Ppp1r37, Ppp1r3f, Ppp1r9a, Ppp1r9b, Ppp2r1a, Ppp2r2b, Ppp2r2c, Ppp3ca, Ppp3cb, Ppp3r1, Ppp4r4, Prdm8, Prdx5, Prepl, Prickle2,
Prkaa2, Prkaca, Prkacb, Prkag2, Prkar1a, Prkar1b, Prkar2b, Prkca, Prkcb, Prkce, Prkcg, Prkcz, Prkg2, Prmt8, Proz, Prps1, Prr36, Prr7, Prrc2b, Prrg3, Prrt1, Prrt2, Prrt3, Prss12, Prxl2b,
Psd, Psd3, Psmc5, Pter, Ptk2b, Ptms, Ptpn3, Ptpn5, Ptprn, Ptprn2, Ptprs, Ptprt, Ptpru, Purb, Pvalb, R3hdm1, R3hdm2, R3hdm4, Rab11fip3, Rab11fip4, Rab15, Rab26, Rab27b, Rab3a, Rab3b,
Rab3c, Rab40b, Rab6a, Rab6b, Rab9b, Rabgap1l, Rabl6, Ralyl, Ramac, Ramp3, Rangap1, Rap1gap, Rap1gap2, Rap2b, Rapgef2, Rapgef4, Rapgefl1, Raph1, Rasal1, Rasd2, Rasgef1a, Rasgef1c, Rasgrf1, Rasgrf2, Rasgrp1,
Rasl10a, Rasl10b, Rbfox1, Rbfox2, Rbfox3, Reep1, Reep2, Rell2, Reln, Reps2, Resp18, Retreg2, Rgs11, Rgs14, Rgs17, Rgs7, Rgs7bp, Rgs8, Rgs9, Rhbdl1, Rhof, Rimbp2, Rims1, Rims2, Rims3,
Rims4, Rin1, Cck, Ripor1, Ripor2, Rit2, Rnf10, Rnf11, Rnf112, Rnf14, Rnf150, Rnf157, Rnf187, Rnf208, Rnf227, Rnft2, Robo2, Robo3, Rph3a, Rpl38, Rpl41, Rplp1, Rpp25, Rprm, Rprml,
Rps15, Rps21, Rps6ka2, Rps6kl1, Rpusd1, Rragd, Rrp1, Rskr, Rspo2, Rtl1, Rtl6, Rtn1, Rtn2, Rtn3, Rtn4r, Rtn4rl2, Rundc3a, Rundc3b, Runx2, Rusc1, Rwdd2a, Rxfp1, Ryr1, Ryr2, Ryr3,
Cabp1, Sacs, Samd10, Samd12, Samd14, Sarm1, Satb1, Satb2, Scg2, Scg5, Scn1a, Scn1b, Scn2a, Scn2b, Scn3a, Scn3b, Scn4b, Scn8a, Scrn1, Scrt1, Scrt2, Scube1, Sdk2, Sdr39u1, Sel1l3,
Selenow, Sema3a, Sema3e, Sema4f, Sema5a, Sema6b, Septin3, Septin5, Septin6, Sergef, Serinc1, Serp2, Serpini1, Sertm1, Sestd1, Sez6, Sez6l, Sfxn3, Sgip1, Sgsm1, Sgsm2, Sgtb, Sh2d5, Sh3gl2, Sh3rf1,
Sh3rf3, Shank1, Shank2, Shank3, Shc2, Shc3, Shf, Shfl, Shisa6, Shisa7, Shisal1, Sidt1, Sipa1l1, Slc12a5, Slc16a11, Slc17a7, Slc1a1, Slc22a17, Slc24a3, Slc24a4, Slc25a12, Slc25a14, Gda, Slc25a22, Slc25a23,
Slc26a4, Slc2a13, Slc2a3, Slc2a6, Slc30a3, Slc32a1, Slc35f1, Slc35f3, Slc35f4, Slc38a1, Slc39a10, Slc45a1, Slc4a10, Slc4a3, Slc4a8, Slc6a15, Slc6a17, Slc6a7, Slc7a14, Slc7a4, Slc8a1, Slc8a2, Slc9a5, Slc9a6, Slco4c1,
Slit2, Slit3, Slitrk1, Slitrk3, Slitrk4, Slitrk5, Smarca1, Smarca2, Smarcc2, Smim10l2a, Smim13, Smim17, Smim43, Smim45, Smoc2, Smpd3, Sms, Snap25, Snap47, Snap91, Snca, Sncb, Snn, Snph, Snrpn,
Sntg1, Sobp, Socs5, Socs7, Sod2, Sorbs2, Sorcs3, Sorl1, Sowaha, Sowahb, Spata2l, SPATA31F1, Spata31f3, Speg, Sphkap, Spire2, Spns1, Spock1, Spock2, Spon1, Spop, Spred3, Sprn, Spryd3, Sptan1,
Sptb, Sptbn1, Sptbn2, Sptbn4, Srcin1, Srgap3, Srpk2, Srr, Srrm3, Srrm4, Srsf12, Srxn1, Ss18l1, Ssbp3, Sst, Sstr1, Sstr2, Sstr3, Sstr4, Ssx2ip, St3gal2, St3gal5, St6gal2, St6galnac6, St8sia1,
St8sia3, St8sia5, Stac2, Stard10, Stau2, Stim2, Stk25, Stk32c, Stmn1, Stmn2, Stmn3, Strbp, Strip2, Stum, Stx1a, Stx1b, Stxbp1, Stxbp5l, Sub1, Suds3, Sugp2, Sulf1, Sult2b1, Sult4a1, Susd2,
Susd4, Sv2a, Sv2b, Sv2c, Svop, Syn1, Syn2, Syndig1, Syngap1, Syngr1, Syngr3, Synj1, Synpo, Synpr, Syp, Syt1, Syt12, Syt13, Syt16, Syt17, Syt2, Syt3, Syt4, Syt5, Syt6,
Syt7, Tac1, Tacc2, Tafa1, Tafa2, Tagln3, Tango2, Tbc1d24, Tbc1d30, Tbc1d9b, Tbr1, Tcaf1, Tceal3, Tceal5, Tcerg1l, Tcf25, Tchh, Tef, Tenm1, Tenm2, Tenm4, Tesc, Them6, Thra, Thrb,
Thy1, Tiam1, Tiam2, Tigar, Tlcd3b, Tle5, Tln2, Tmcc2, Tmem121b, Tmem130, Tmem132a, Tmem132b, Tmem132d, Tmem132e, Tmem145, Tmem150c, Tmem151b, Tmem158, Tmem178, Tmem179, Tmem181a, Tmem191, Tmem198, Tmem200a, Tmem240,
Tmem25, Tmem271rt, Tmem35a, Tmem38a, Tmem59l, Tmem63c, Tmem8b, Tmsb10, Tmtc1, Tnik, Tnk2, Tnnt2, Tnpo2, Tnr, Tomm20, Tomm70a, Tpi1, Tpm1, Traip, Trak1, Trak2, Trank1, Trerf1, Trhde, Trim32,
Trim37, Trim44, Trim46, Trim66, Trnp1, Tro, Trp53i11, Trp53inp2, Trpc6, Trpv6, Tsc22d1, Tshz3, Tsnax, Tspan13, Tspan5, Tspoap1, Tspyl1, Tspyl4, Tspyl5, Ttbk2, Ttc19, Ttc3, Ttc7b, Ttc9b, Ttl,
Ttll11, Ttr, Tub, Tuba1b, Tuba8, Tubb2a, Tubb3, Tubb4a, Tusc2, Tusc3, Ube2m, Ube2o, Ube2ql1, Ube2v1, Ube3b, Ubqln4, Uchl1, Uhmk1, Unc13a, Unc13b, Unc13c, Unc5a, Unc5d, Unc79, Unc80,
Upp2, Usp11, Usp13, Usp14, Usp20, Usp29, Usp46, Usp5, Vamp2, Vat1l, Vdac1, Vezt, Vgf, Vip, Vopp1, Vsnl1, Vstm2a, Vstm2b, Vstm2l, Vti1b, Vwa5b2, Vxn, Wasf1, Wdr13, Wdr17,
Wdr47, Wdr6, Wdr7, Wfs1, Wipf3, Wnk3, Wnt10a, Wnt2, Wnt4, Wnt9a, Wsb2, Wscd2, Wwc1, Xkr4, Ydjc, Yjefn3, Ypel1, Ypel4, Ywhab, Ywhag, Ywhah, Ywhaz, Zbtb18, Zc3h7b, Zcchc12,
Zcchc18, Zdbf2, Zdhhc2, Zdhhc22, Zdhhc23, Zdhhc8, Zer1, Zfp106, Zfp365, Zfp385b, Zfp523, Zfp575, Zfp711, Zfp804a, Zfr, Zfr2, Zfyve28, Zmat2, Zmat3, Zmat4, Zmiz2, ZNF23, ZNF483, ZNF831, Znrf1,
Zranb2, Zwint, Zyg11b

Down-regulated or lower (1250):
Aatk, Abca1, Abca2, Abca9, Abcc3, Abcc9, Abcd1, Abcg1, Abhd15, Abi3, Abl1, Acads, Acox3, Acss1, Actb, Acvrl1, Adam17, Adamts4, Adamts1, Adamtsl1, Adamtsl4, Adap2, Adcy7, Adgre1, Adgre5,
Adgrf5, Adgrg1, Adgrl4, Adi1, Adipor1, Adipor2, Adora3, Adrb2, Aebp1, Aff1, Agmo, Ahnak, Aif1, Aif1l, Aim2, Akna, Alkbh5, Alox5ap, Als2cl, Amotl2, Ankfy1, Ankrd13a, Ankrd44, Anks1, Anln,
Ano1, Anpep, Anxa3, Apbb1ip, Apobec1, APOBEC3H, Apod, Apold1, Appl2, Arap1, Arap3, Arhgap17, Arhgap22, Arhgap23, Arhgap27, Arhgap29, Arhgap30, Arhgap31, Arhgap4, Arhgap45, Arhgap5, Arhgap9, Arhgdib, Arhgef10, Arhgef19,
Arhgef40, Arhgef6, Arid5a, Armc5, Arpc1b, Arrb2, Arrdc2, Arrdc3, Arsg, Arsk, Art3, Asah1, Asap3, Aspa, Atf3, Atf4, Atp11a, Atp13a4, Atp13a5, Atp1b3, Atp2a3, Atp7b, B2m, B3galt5, B4galt1,
Bag3, Bank1, Baz1a, Bcan, Bcl10, Bcl3, Bcl6, Bco2, Bfsp2, Bgn, Bin1, Bin2, Birc2, Blnk, Bmf, Bmp2k, Brd2, Brip1, Btbd17, Btg1, Btg2, Btk, C1qa, C1qb, C1qc,
C3ar1, C5ar1, Ca14, Ca2, Cables1, Cald1, Capn3, Capza1, Card19, Card9, Carhsp1, Caskin2, Casp8, Casq2, Cass4, Cbs, Ccdc141, Ccdc88b, Ccl2, Ccn1, Ccnl1, Ccp110, Ccrl2, Cd14, Cd164,
Cd180, Cd248, Cd2ap, Cd300a, Cd33, Cd37, Cd53, Cd63, Cd68, Cd74, Cd81, Cd82, Cd83, Cd84, Cd86, Cd9, Cdc14a, Cdc42ep1, Cdc42ep2, Cdh23, Cdk19, Cdk2, Cdk5rap2, Cdk6, Cebpa,
Cebpb, Cebpd, Celsr1, Cep85, Cercam, Cerk, Cers2, Cfh, Cflar, Chd1, Chd4, Chd7, Chdh, Chn2, Chst3, Chsy1, Cilk1, Clcf1, Cldn10, Cldn11, Clec5a, Clic1, Clic4, Clk1, Clmn,
Cln3, Cln5, Cln8, Cmklr1, Cmtm3, Cmtm5, Cmtm6, Cmtm7, Cndp2, Cntn2, Cntrl, Cobll1, Col11a2, Col15a1, Col27a1, Col6a3, Colec12, Coq10b, Coro1b, Cotl1, Coxfa4l2, Cp, Cpm, Cpt1a, Creb3l2,
Creb5, Creg1, Crlf3, Cryab, Crybb1, Crybg3, Csf1, Csf1r, Csf2rb, Csf3r, Csk, Cspg4, Csrnp1, Csrp1, Ctdsp1, Ctnna1, Ctns, Ctsa, Ctsb, Ctsc, Ctsd, Ctsh, Ctsl, Ctss, Ctsz,
Cttnbp2nl, Cx3cr1, Cxcl16, Cyb561a3, Cyba, Cyfip1, Cyp27a1, Cyp4v3, Cysltr1, Cyth4, Daam1, Daam2, Dab2, Daglb, Dapp1, Dazap2, Dbndd2, Ddr1, Ddx21, Ddx3x, Ddx5, Degs1, Dennd1c, Desi1, Dhrs3,
Dip2a, Dip2b, Dnaaf9, Dnajb1, Dnajb13, Dnajb2, Dnajb9, Dnase2a, Dnm2, Dock1, Dock10, Dock11, Dock2, Dock5, Dock6, Dock8, Gpt, Dusp1, Dusp16, Dusp2, Dusp6, Ecm2, Ecscr, Edem1, Edem2,
Edil3, Eeig2, Efcab14, Efhd1, Efnb3, Egflam, Egr1, Ehd4, Eif4a1, Eif5, Elf1, Elf2, Elf4, Elovl1, Elovl5, Elovl7, Emilin2, Eml3, Eng, Enpep, Enpp2, Enpp4, Enpp6, Entpd1, Epas1,
Epb41l2, Epha2, Erap1, Erbb3, Erbin, Ermn, Ermp1, Errfi1, Esyt1, Ets1, Eva1a, Evi2a, F11r, F13a1, Fa2h, Fads6, Fam107b, Fam20a, Fam234a, Fam53b, Fam91a1, Fbrs, Fbrsl1, Fcer1g, FCGR1A,
Fcgrt, Fcho2, Fcrl2, Fermt2, Fermt3, Fes, Fgd2, Fgd3, Fgfr2, Fgfr3, Fgfrl1, Fhl3, Fhod1, Filip1l, Flcn, Fli1, Flt1, Fmnl3, Fnbp1, Fnip2, Folh1, Fos, Fosb, Foxn3, Foxo1,
Frmd4a, Frmd4b, Frmd8, Frrs1, Fryl, FTL, Fyb1, Fzd2, Fzd5, Fzd7, Gab1, Gadd45b, Gal3st4, Galnt4, Galnt6, Gamt, Garin4, Garre1, Gatm, Gbgt1, Gch1, Gcnt1, Gdf15, Ggt5, Ggta1,
Git2, Gja1, Gjb1, Gjb6, Gjc2, Gjc3, Gjd3, Gltp, Glul, Gmip, Gmnn, Gna12, Gna13, Gna15, Gnai2, Gnai3, Gng11, Gns, Golm1, Gpam, Gper1, Gpr146, Gpr155, Gpr157, Gpr183,
Gpr34, Gpr37, Gpr37l1, Gpr62, Gpr84, Gprc5b, Gpsm3, Gramd2b, Grin2c, Grm3, Grn, Gsap, Gsdmd, Gsn, Gusb, H3-3B, Hapln2, Havcr2, Hbegf, Hbp1, Hcar2, Hck, Hcls1, Heatr5a, Heg1,
Helz2, Hepacam, Herpud1, Hes1, Hexa, Hexb, Heyl, Hfe, Hhex, Hhip, Hic1, Hk2, Hk3, Hmgb2, Hmox1, Hnrnpa2b1, Hnrnpf, Hnrnph1, Hpgd, Hpgds, Hps3, Hps4, Hsd17b11, Hsp90b1, Hspa1a,
Hspa5, Hspa8, Hspb1, Hspg2, Htra1, Hvcn1, Icam1, Icosl, Ier2, Ier3, Ier5, Ifi30, Ifnar2, Ifngr1, Ifrd1, Igfbp7, Igsf6, Ikzf1, Il10ra, Il10rb, Il13ra1, Il16, Il17ra, Il18, Il1a,
Il1b, Il1rl2, Il21r, Il33, Il4ra, Il6ra, Il6st, Inpp4b, Inpp5d, Insc, Irag2, Irak2, Irf1, Irf2bp2, Irf5, Irf8, Itga1, Itga5, Itga6, Itga9, Itgam, Itgb1, Itgb2, Itgb4, Itgb5,
Itih3, Itih5, Itm2b, Itpkc, Itpr2, Itpr3, Itprid2, Itpripl1, Itpripl2, Ivns1abp, Jak3, Jam3, Jmjd1c, Josd2, Jun, Junb, Jund, Jup, Kat2b, Kat6a, Elk3, Kcnj8, Kcnk13, Kcnk6, Kctd12,
Kdm6b, Khnyn, KIAA0930, KIAA1614, Kif13a, Kif13b, Klf2, Klf3, Klf4, Klf6, Klhl4, Klhl6, Kmt2c, Kmt5c, Kndc1, Lacc1, Lag3, Lama2, Lama5, Lamc1, Lamc3, Lamp1, Lamp2, Lap3, Laptm5,
Lats2, Lbr, Lcp2, Ldlrad3, Ldlrap1, Lfng, Lgals3bp, Lgals9, Lgi3, Lgmn, Lhfpl2, Limd1, Lims1, Lipa, Lipe, Liph, Litaf, Llgl1, Lmo2, Lonrf3, Loxl3, Lpar1, Lpar6, Lpcat2, Lpcat3,
Lpxn, Lrch4, Lrig3, Lrp10, Lrp5, Lrrc25, Lrrc3, Lrrk1, Ltbr, Ltc4s, Ly86, Lyl1, Lyn, M6pr, Macf1, Maf, Mafb, Maff, Mafk, Magt1, Maml1, Maml2, Man2b1, Man2b2, Map3k11,
Map3k14, Map3k3, Map3k8, Map4k4, Mapkapk2, Mapkapk3, Marcks, Marcksl1, Mast4, Mat2a, Mavs, Mboat1, Mcam, Mcl1, Mcm3, Med12, Megf10, Mertk, Mfge8, Mfng, Mfsd1, Mfsd2a, Mical1, Micall1, Mid1ip1,
Midn, Mip, Mknk1, Mknk2, Mlph, Mlxip, Mlxipl, Mmp14, Mob1a, Mob3a, Mob3b, Mob3c, Mog, Mrc1, Mrc2, Mrtfa, Msmo1, Msn, Mag, Mtcl2, Mtmr10, Mtmr2, Mtus1, Mvp, Myd88,
Myh7b, Myh9, Myl9, Mylip, Myo18b, Myo1c, Myo1e, Myo1d, Myo1f, Myo1g, Myorg, Myrf, Naalad2, Naga, Naglu, Nagpa, Nbas, Ncf1, Ncf2, Ncf4, Nckap1l, Nckap5l, Ncoa3, Nde1, Ndrg1, Necap2,
Nes, Neurl3, Nfam1, Nfasc, Nfatc1, Nfatc2, Nfatc3, Nfe2l2, Nfkb1, Nfkb2, Nfkbia, Nfkbib, Nfkbid, Nfkbie, Nfkbiz, Nfya, Nherf1, Nhlrc3, Nid1, Nid2, Nipal4, Nipbl, Nkain1, Nkd1, Nkx6-2,
Nlrp3, Nmral1, Nod1, Myc, Notch1, Notch2, Notch3, Npc1, Npc2, Npepl1, Cnp, Nr4a1, Tec, Nrros, Ntsr2, Nuak2, Nufip2, Numa1, Oaf, Olfml1, Olfml3, Olig1, Olig2, Opalin, Orai1,
Osbpl11, Oser1, Osgin1, Osm, Ostf1, Otud7b, Otulinl, P2rx4, P2rx7, P2ry12, P2ry13, P2ry6, P3h2, P4ha1, P4hb, Pacc1, Pacs2, Padi2, Pald1, Pan3, Pag1, Pard3, Parp10, Parp14, Parp4,
Parp9, Parvg, Pbxip1, Pcf11, Pcna, Pcolce2, Pcsk6, Pde3b, Pde8a, Pdgfb, Pdgfrb, Pdia3, Pdlim2, Pdlim4, Pdlim5, Pear1, Peds1, Per1, Pex5l, Pfkfb3, Pgcka1, Phactr4, Phgdh, Phkg1, Phldb1,
Phldb2, Phlpp1, Phyhd1, Picalm, Piezo1, Pik3ap1, Pik3c2a, Pik3c2b, Pik3cg, Pik3r5, Pim1, Pim3, Pip4k2a, Pkn1, Pla2g15, Pla2g4a, Plaat3, Plat, Plau, Plaur, Plcb2, Plcb3, Plcd4, Plcg2, Plcl1,
Pld1, Pld2, Pld4, Plek, Plekhf1, Plekhg1, Plekhg2, Plekhg3, Plekhh1, Plekho2, Plin2, Plin3, Plk3, Pllp, Plod1, Plod3, Plp1, Plpp3, Pls1, Pltp, Plxdc2, Plxnb1, Plxnb2, Plxnb3, Pmaip1,
Pnp, Pnpla2, Pnpla7, Pnrc1, Pnrc2, Ppfibp2, Ppp1r14a, Ppp1r15a, Ppp1r15b, Ppp1r18, Ppp1r3b, Ppp2r3a, Prcp, Prdm1, Prelp, Prex1, Prkcd, Prkch, Prkd3, Prkx, Prodh, Pros1, Prox1, Prr5l, Prrg1,
Psat1, Psd4, Ptafr, Ptbp1, Ptbp3, Tep1, Ptgds, Ptgs1, Ptma, Ptn, Ptp4a1, Ptpn6, Ptprb, Ptprc, Ptprd, Pttg1ip, Pmp22, Pxn, Tns1, Pyroxd2, Qdpr, Qki, Rab20, Rab31, Rab3il1,
Rab43, Rac2, Ralgds, Rap1a, Rap1b, Rapgef3, Rasa4, Rasal3, Rasgrp3, Rassf1, Rassf2, Rbm38, Rcbtb1, Rcbtb2, Rcsd1, Rdx, Reep3, Rel, Rela, Relb, Renbp, Rest, Retreg1, Rffl, Rftn1,
Rgl3, Rgma, Rgs1, Rgs10, Rgs2, Rgs3, Rgs5, Rhbdf1, Rhbdf2, Rhoa, Rhob, Rhobtb1, Rhog, Rhoh, Rin2, Rassf4, Rin3, Ripk1, Rnase4, Rnf122, Rnf13, Zfp36, Rnf19b, Rnf213, Rps27a, Rps6ka1,
Rrad, Rrbp1, Rsu1, Runx1, S1pr1, S1pr3, S1pr5, Sall1, Sall3, Sash3, Sbno2, Scamp2, Scara3, Scarb2, Scpep1, Sec14l5, Secisbp2l, Selenop, Selplg, Sema4b, Sema4d, Sema6a, Sema6d, Septin2, Septin4,
Serinc3, Serinc5, Serpine1, Serpinh1, Sertad1, Sft2d1, Sft2d2, Sgce, Sgk1, Sgpl1, Sgsh, Sh2b2, Sh2b3, Sh3bp2, Sh3glb1, Sh3tc1, Sh3tc2, Shc1, Sik1, Sipa1, Sipa1l2, Sirt2, Skap2, Skil, Slain1,
Slc11a1, Slc12a2, Slc12a4, Slc12a9, Slc15a2, Slc15a3, Slc15a4, Slc16a1, Slc16a6, Slc19a1, Slc1a3, Slc25a45, Slc26a1, Slc27a1, Slc29a3, Slc2a1, Slc2a5, Slc30a10, Slc35b2, Slc37a2, Slc38a11, Slc38a12, Slc38a2, Slc38a3, Slc39a12,
Slc3a2, Slc40a1, Slc43a2, Slc44a1, Slc44a2, Slc46a3, Slc4a2, Slc6a9, Slc7a10, Slc7a11, Slc7a7, Slc8b1, Slc9a9, Slco1c1, Slco2b1, Smad7, Smco3, Smim3, Smox, Smpd2, Smpdl3a, Smtn, Snap23, Sned1, Snx18,
Snx20, Snx29, Snx33, Snx5, Snx8, Soat1, Socs3, Sod3, Son, Sorbs3, Sowahc, Sox10, Sox8, Sp1, Sparc, Spart, Spata13, Spi1, Spint1, Sppl2a, Spry1, Spsb1, Spty2d1, Srgap2, Srgn,
Srsf2, Srsf3, Ss18, Ssh2, St18, St3gal6, St6gal1, Stab1, Stard13, Stard9, Stat3, Stat6, Sting1, Stk10, Stk17b, Stxbp3, Sun2, Susd3, Swap70, Syk, Syne2, Syngr2, Sypl1, Tab2, Taf7,
Tagap, Tagln2, Taldo1, Tap2, Tapbp, Tbc1d10a, Tbc1d16, Tbxas1, Tcf7l2, Tcirg1, Tcn2, Tent5a, Tent5c, Tfeb, Tfpi, Tgfa, Tgfb1, Tgfbi, Tgfbr1, Tgfbr2, Tgif1, Tgif2, Tgm2, Themis2, Ticam1,
Tifa, Tifab, Tiparp, Tjp1, Tjp2, Tlcd1, Tle3, Tln1, Tlr2, Tlr3, Tlr4, Tlr6, Tlr7, Tlr9, Tm4sf1, Tm7sf3, Tmbim1, Tmbim6, Tmc6, Tmc7, Tmcc3, Tmed5, Tmem119, Tmem123, Tmem125,
Tmem144, Tmem176b, Tmem204, Tmem229a, Tmem278, Tmem63a, Tmem86a, Tmem98, Tnf, Tnfaip2, Tnfaip3, Tnfaip6, Tnfaip8, Tnfaip8l2, Tnfrsf12a, Tnfrsf1a, Tnfrsf1b, Tns2, Tns3, Tnxb, Tob2, Tom1l2, Tor1aip2, Tor4a, Lcp1,
TP53BP2, Tpbgl, Tpcn1, Tpp1, Tprn, Tpst2, Tra2b, Traf6, Tram1, Trem2, Trh, Tril, Trim25, Trim36, Trim47, Trim59, Tsc22d3, Tsc22d4, Tspan14, Tspan15, Tspan2, Ttc28, Ttc7, Ttyh2, Tuba1c,
Txnip, Tyrobp, Uba7, Ucp2, Ugt8a, Unc13d, Unc5b, Unc93b1, Upk1b, Usp54, Vamp3, Vangl1, Vasp, Vav1, Vav2, Vcam1, Vcl, Vegfa, Vezf1, Vgll4, Vsir, Vtn, Was, Wasf2, WASHC2C,
Wbp1l, Wdfy2, Wdfy4, Wdr81, Wipf1, Wls, Wnk1, Wsb1, Wscd1, Zbtb2, Zc3h12a, Zc3hav1, Zdhhc20, Zfhx3, Zfp217, Zfp276, Zfp36l1, Zfp36l2, Zfp516, Zfp536, Zfp691, Zfp710, Zswim6

Set: GSE92457 9 V 12 ETHANOL MOUSE
Study: GSE92457
